# Genes Down-Regulated In Pons Of 28 Week Old Atxn 1 154Q/2Q KI Mice Treated With ASO Vs Vehicle GSE114674

Organism: Mus musculus
Source: Enrichr library HDSigDB Mouse 2021
Set type: gene signatures collected for Huntington's disease research
Resource: https://www.hdinhd.org/

Genes (248):
Aass Abhd16a Acot1 Actr8 Adgrl3 Afg3l2 Alg10 Aloxe3 Amer3 Anapc5 Anapc7 Anp32e Apmap Armcx5 Asf1b Atxn1 Bag4 Barhl2 Bclaf1 Bend3 Bex6 Bloc1s6 Bmi1 Brca1 Btf3l4
Btg3 C1d Cbx4 Cbx8 Ccdc112 Ccnd2 Cdc23 Cdh18 Chdh Chic1 Chp2 Cirbp Cmpk2 Cntn6 Col9a2 Cpsf2 Crybb3 Cwc27 Ddb1 Ddx18 Ddx24 Ddx42 Ddx47 Ddx5 Ddx60
Dgke Dhx36 Dis3 Dkc1 Dll3 Dmxl1 Dnttip2 E2f3 Eda2r Efhc2 Eif3e Eif4a2 Eif4b Eif4enif1 Eny2 Epc1 Epc2 Ercc3 Ercc5 Ergic3 Erlec1 Etv3 Fam169a Fam171b Fbxl5
Fbxo11 Fbxo17 Fbxo6 Fyttd1 Gabrr2 Galnt13 Glyr1 Gnb5 Gpalpp1 Gpc5 Gpn3 Gpr21 Gprasp1 Gprasp2 Hfm1 Hira Hnrnpa1 Hnrnpd Hnrnpdl Hnrnph2 Hnrnpk Hp1bp3 Ikzf5 Il1rapl1 Inafm2
Irak1bp1 Ist1 Itfg2 Kazald1 Kdm4c Klhdc1 Klhl35 Kmt5b Kpna4 Lad1 Lrch2 Lrfn5 Lrrc4 Lrrc40 Lrrc4c Lta4h Lysmd3 Macrod1 Maged1 Magee1 Matn1 Matr3 Mdga2 Med24 Med4
Meiosin Mettl22 Mier3 Mios Mpg Mrps9 Msh3 Mtif3 Mybl1 Myl6b Naaladl2 Nap1l2 Nfe2l3 Nfyb Nlgn1 Nol4 Nop14 Nop56 Nop58 Nox4 Nr2c2 Nucleolin Orc3 Pcdhb19 Pcyox1
Pex3 Pias1 Pip5k1a Pitpnb Pla2g4e Pla2g5 Pld6 Poc1a Polr2a Polr2b Pou3f4 Pou6f1 Ppp1r3f Ppp2cb Ppp6c Prepl Prob1 Prpf40a Prpf6 Prpsap2 Ptpn20 Pum2 Purb Pwwp3b Qsox2
Rag1 Ranbp17 Rbm11 Rbm18 Rbm3 Rbm43 Rbmxl1 Riok1 Rpl22l1 Rrm2b Rsrc1 Scaper Scg5 Seh1l Selenbp1 Serinc1 Sf3a3 Sf3b2 Sfmbt2 Shisa2 Shisa3 Slc30a4 Slc36a2 Slc7a6os Smad1
Snrnp40 Snrpn Spag6l Spata7 Spsb3 Srp9 Srsf2 Srsf3 Sumo2 Sumo3 Tbrg1 Tceal1 Tceal5 Tenm3 Terf2ip Tet2 Tfr2 Tgif2 Tipin Top2b Tox Trappc6b Trim23 Trim33 Trim7
Tsnax Tspyl1 Ufd1 Usp11 Usp7 Uspl1 Vbp1 Wdr33 Wdr5b Zbtb33 Zbtb41 Zc3h6 Zc3hc1 Zcchc12 Zfas1 Zfp28 Zfp37 Zfp64 Zfr Zkscan2 Zmym2 Zmym5 Zscan21

Study: GSE114674
